# Oligomeric Aβ1-42 Antigen Presentation GSE136789 2

Organism: Mus musculus
Source: Enrichr library RNAseq Automatic GEO Signatures Mouse
Set type: genes differentially expressed between conditions of a GEO RNA-seq study

Up-regulated or higher (250):
Abca1, Abcb1a, Acod1, Acp3, Acsl1, Aga, Agrn, Ahr, Alas1, Ampd3, Aoah, Apol7c, Arl4c, Arl5a, Arl5c, Atf5, Atrnl1, Bcl2a1a, Bcl2a1d, Birc3, Bnip3, Btg1, C3, Ca2, Cacnb3,
Cav1, Ccl17, Ccl22, Ccl3, Ccl5, Ccnd2, Ccr1, Ccr7, Cd14, Cd1d1, Cd200, Cd274, Cd38, Cd40, Cd83, Cfb, Cflar, Chi3l1, Chst11, Cish, Cldnd1, Clec4a1, Clec4e, Clmp, Col15a1,
Coxfa4l3, Csf2rb, Csrnp1, Cst7, Cx3cl1, Cxcl1, Cxcl16, Cxcl2, Cxcl3, Cyp1b1, Dcstamp, Ddit3, Ddit4, Dennd11, Dennd4a, Dnajc1, Dok7, Dusp16, Dusp4, Ebi3, Ehd1, Ell2, Emc7, Eno1, Ero1a,
Fcgr2b, Filip1l, Flnb, Flrt3, Fmnl2, Foxf2, Fpr1, Fpr2, Fscn1, Gadd45b, Gas7, Gbp2, Gbp5, Gclc, Gde1, Ggta1, Gpc1, Gpr132, Gpr68, Grina, Gsap, Gstm2, H2-D1, H2-K1, H2-M2,
H2-Q4, H2-Q6, H2-Q7, Hilpda, Hk2, Hmox1, Hp, Icam1, Ifi205, Ifitm1, Il12b, Il1a, Il1b, Il21r, Il4i1, Il4ra, Inhba, Irak3, Irf4, Itga5, Jag1, Jak2, Kdm4a, Lat, Lmo4,
Lox, Lrpap1, Malt1, Map4k4, Mapkapk2, Marcksl1, Mcoln2, Mesd, Met, Mfap3l, Mif, Mllt6, Mmp13, Mmp14, Mmp19, Mmp25, Mmp8, Mmp9, Mt2, Myo1b, Nfe2l1, Nfkb1, Nfkb2, Nfkbia, Nfkbib,
Nfkbie, Nfkbiz, Nlrp3, Notch1, Nqo1, Ntng2, Nupr1, Olr1, Orm1, Osbpl3, Osgin2, P2rx5, P4ha1, Palld, Pbxip1, Pcdh7, Pde4b, Pdpn, Penk, Pfkl, Pla2g7, Plet1, Plk2, Plpp3, Pon3,
Ppfibp2, Prdx5, Prkcsh, Procr, Ptges, Ptgs2, Ptprn, Pvr, Qsox1, Rab11fip1, Rabgap1l, Rel, Cck, Ripk2, Rnf19b, Runx3, Saa3, Samsn1, Sdc1, Sdc4, Sema4a, Sema7a, Serpinb2, Serpinb8, Serpinb9, Serpinb9b,
Skil, Slamf6, Slc16a3, Slc2a1, Slc31a2, Slc3a2, Slc6a12, Slc7a11, Slc7a2, Slco3a1, Slco4a1, Smim3, Smox, Smpdl3b, Socs3, Sod2, Spata13, Sqstm1, Sra1, Srgn, St3gal1, St8sia4, Stap1, Stx11, Syt7,
Tarm1, Tes, Tgfbi, Thbs1, Timp1, Tiparp, Tlr2, Tma16, Tmem123, Tnf, Tnfaip2, Tnfaip3, Tnfrsf1b, Tnfrsf9, Traf1, Trem1, Tspan13, Txnrd1, Uchl1, Upp1, Vegfa, Vnn3, Zc3h12a, Zc3h12c

Down-regulated or lower (250):
Rgs10, Fcrl2, Tlr8, Pld3, Snx2, Csrp1, Slc12a7, Otulinl, Tceal9, Gask1b, Cd300ld, Tubb5, Pld4, Prc1, Pla2g15, Slamf9, Cerk, Steap3, Rpl3, BC005537, Oxct1, Lair1, Bex1, Sesn1, Gm10275,
Cd36, Selenop, Lgals1, Tacc3, Lgmn, Sulf2, Mcm5, Ctsb, Lamp1, Mrc1, Rrm2, Evl, Clta, Cd300lf, Stx7, Hebp1, Mki67, Aldh2, Tnfsf13, Nxpe5, Stmn1, Ckb, Pros1, Mcm3, Cd300ld3,
Hmmr, Fcgr4, Myo5a, Itm2b, Mcm7, Kif20a, Nusap1, H2az1, Epas1, Idh2, Topbp1, Gpx1, Mbnl1, Jpt2, Kctd12, Ehd4, Sort1, Racgap1, Cdc25b, Cfp, Smc2, Mgst3, Daglb, Hip1, Mcm4,
Fen1, Rab3il1, Cd5l, Apoe, Arhgef7, Man2b1, Clspn, Mcm2, Crip1, Tep1, Ccl6, Hpgds, Birc5, Siglecf, Apobec1, Cdk14, Tpcn1, Prune2, Cenpa, Hpse, Nes, Glud1, Kif23, Asph, Kpna2,
Ctsd, Sdc3, Sash1, Fabp5, Nceh1, Tyrobp, Wdr41, Cebpa, Dck, Esyt1, Ear2, Rasa3, Ccnd1, Tspan32, Naaa, Gas6, Pcna, Dhrs3, Kctd12b, Cenpe, Timp2, Arrdc3, Top2a, Pdxk, Mxd4,
Ccnb1, Lig1, Cd300lb, Tmem106a, Hfe, Slc6a6, Arhgap18, Rnf150, Anln, Tuba1b, Ephx1, Siglec1, Pltp, Plxnc1, Ncoa4, Tmem273, Pclaf, Ncapg2, Lipa, Mertk, Syngr1, Clec12a, Lrp12, Ccna2, Cenpb,
Gpx3, Phka2, Smpdl3a, Rasgef1b, Spp1, Rrm1, Mfge8, Tbxas1, Hmgn1, Rap2b, Hmgb2, Lmo2, Rnf144b, Samhd1, Gsn, Cd9, Ccl2, Tubb2a, Ube2c, Coro1c, Gyg1, Tns1, Ap1s2, Igf1, Emp1,
Atp6v0a1, Dnmt3a, Ucp2, Mtss1, Frmd4b, Add3, Rpa1, Pgm2l1, Eef1a1, Zfp36l2, Fabp4, Cd300a, Slc39a10, Gnas, Plcb2, Mafb, Gusb, C1qb, Hacd4, Phlda3, Myof, Pgap1, C1qc, Itga6, Ulbp1,
Dusp3, Card11, Snx5, Gpd1l, Cd93, Anxa3, Cdk1, Dek, Lyz2, Nap1l1, Tspan14, Cdca3, Tmpo, Pparg, Arhgap19, C3ar1, Anxa4, Fnip2, Plin2, Uhrf1, Mamdc2, Sat1, Serpinb6a, S100a1, Fgd4,
Ccr2, Slc37a2, Lat2, Ptma, Mgll, Chil3, Vim, Sdcbp, Tifab, GM14548, Atp6v1b2, Ifngr1, Zranb3, Idh1, Ccne2, Mcoln3, Cbx5, Tpx2, Camk1, Bub1b, Hsd17b4, Iqgap2, Mpp1, Atad2, Mcm6

Study: GSE136789
